Set: MCF7 TRIAMCINOLONE ACETONIDE 10NM 24H
Species: Homo sapiens
Database: Enrichr library Sciplex Drug Perturbation Signatures 2025
Set type: genes differentially expressed after treatment with a drug or compound
Resource: https://jaspar.elixir.no/

Up-regulated or higher (500):
ATP8A2 GALNT6 ITGAV VPS13D LPP SLC38A2 CYFIP1 ACO1 ZDHHC12 KLK11 SEMA3B EML5 PABPC1 STK39 S100A11 PPM1E PPP2R5E DNAJC2 NFE2L1 WDR45 CD81 BMPR1A MCC TSPAN14 TOMM70
KLF9 XBP1 NCOA4 CELSR2 NELFB ERBB4 AGR2 LDLRAD3 IWS1 CERS4 PLEKHA7 SYTL4 MED27 GRHL2 FRS2 SPPL3 ATOSA SUFU NEDD4L MAN1A1 NIPSNAP1 IL6R MACO1 ECE1 RPL29
MBOAT1 PIK3R1 FAM110A AFF4 METRN EPS15 ATP6V0B UBN1 PLEKHA6 SGPP1 AGFG1 NHSL1 TMEM248 KPNA4 ELAPOR1 PPFIA1 MYO5C SPSB1 BCL6 MCCC2 KRTAP11-1 PIEZO1 STX5 NEK7 STC1
NBEAL2 EPS8 SETD5 ARRB1 ORAI2 SGK3 CHST15 HIPK2 NEBL MEAF6 GREB1L NEURL1 SULT2B1 CD59 GREB1 ZNRF1 LUC7L3 MAST2 EPB41L5 SLC26A2 PGCKA1 DSPP NOS1AP PACS1 UBE2K
CHPT1 HPCAL1 SET PTPRJ ADARB1 PPP6R2 FKBP15 INVS MUC16 ARRDC1 MPHOSPH10 EPB41 MSI2 EXOC6B WDR59 RPS6KB1 YARS1 CDK19 CMBL ENPP1 CXXC5 APBB2 ODF2 SBF2 PTPN12
TBC1D8 ZNF609 DTNA TBC1D22A FLVCR2 TANC2 DDI2 CALM1 CD47 GAB2 TUBA1C PIAS1 AGAP1 RBM47 CEP95 PRKCE SNX29 CDK12 PPP3CA SND1 P4HA1 FBXL15 SF3B2 DNM2 DNAJB6
SERPINA3 PISD SNTB2 RBM33 KMT2E TMEM164 DPM2 CAPN1 FDPS CD151 KIAA1671 ANKRD17 KRT10 FNBP4 MYO1E ZNF277 ANKRD50 CAND1 HIF1A DTNB PRKRIP1 TEAD1 CYRIB ATP2A3 PERP
SRGAP2B ABLIM2 FBXO32 DOCK4 PKIB ADAM15 LAMC1 LRP11 GPR157 COBL UBL4A ASTN2 TSC22D2 TMTC2 FKBP5 AKAP10 SYT12 COL5A1 KRT19 IMMP2L SAMD12 ACER3 ELF3 AAK1 ARHGAP24
PLOD2 GRINA FOXK1 HACD2 ABCF2 NIBAN2 MBD5 TRIP12 HERC4 XRN1 FXYD3 THEM6 MYBL1 TYW1B ANXA2 WIPI1 SFMBT2 BAG3 TIAL1 EHMT1 ITFG1 GIGYF2 DPEP2 MRFAP1 INSR
FYB2 MYOF VMP1 RUNX1 CHPF QRICH1 DHCR24 SHROOM3 PDIA5 PLPP3 NAV1 ASAP1 PSMB7 BCAS3 PCSK6 ITGA6 TTC28 WWP1 LY6E NCOA3 TMEM131L KRT13 EIF4G3 RBPMS ARHGEF10L
DLG1 WDPCP FHIT ULK4 AKAP1 ALCAM ISG20L2 ZNF618 GNA12 PHACTR2 GUSB UBE2E1 CASTOR2 MRPL13 UBE2O SKIL ABTB2 BATF PRSS8 MAP4 FAM234A JAK2 KIAA0232 PLXND1 PSMD4
GPRC5A MUSK STARD13 FLNB PRKCD LEO1 PLCXD3 CSDE1 GMEB2 MED13L ZZEF1 CHD6 ATP6V0E1 PTPRK CCND3 FZR1 FBXW11 PSD3 RET BCL2L1 CALCR ATP5F1E LYPD6 PRSS23 DLG5
CREBBP ILRUN KIAA1958 CDYL2 FGF13 AKAP13 PRRC2C HELZ NSD1 UBR2 SEMA3C AHNAK CDC14A SSH2 SH3GL1 CPEB4 EMP2 FGF18 MLPH ARMH3 SLC39A11 TOM1L2 GNAS UBE2I TPD52
GNGT1 PLCD3 BRWD1 ZNF710 MICAL2 NHERF1 LARGE1 PARN MIDEAS ASCC1 UGCG POLG2 VKORC1L1 RACK1 CCDC146 TUFM MARCHF6 GPC6 ZBTB16 LATS2 LGALS3 GIPC1 MACROD2 GLRA3 MIA2
SNX13 ADCY9 SCAF11 SREBF2 SEC24D NQO1 PAPSS2 HDAC8 NUP210 PCDH9 RIC1 SLC38A1 DOCK5 LPCAT3 SLC9A1 PLPP1 NAMPT CA12 WWP2 UBE2G1 MRTFA R3HDM1 NOL10 FAM117B SLC22A23
PCDHB16 SIAH2 BICDL1 ZNF217 ARHGAP35 SASH1 KMT5B WWC3 GSE1 MBTPS1 TASOR2 TAB2 ECPAS MDN1 MMAB SQSTM1 TTC7A MAP3K1 TRIM37 SGMS1 PLEC HUWE1 UBE2H VCP AURKA
ELOF1 SLC9A2 EEF1A2 PSMD12 EEIG1 SRGAP2 ERRFI1 CAPN13 CLDN3 OSBPL11 CCDC6 TXNRD1 KCTD20 FUBP3 PRPF38B RBM15 PPM1H WDR4 KCND3 MRPS25 SYNPO2 SMIM14 ZSWIM6 STK38 RXRA
KRT18 TKT AKAP9 DIP2B PSMD6 MAFB LHFPL2 NAA15 PDZRN3 ELK4 CACNA1D SLC16A6 CTBP2 STXBP5 NFIB PLEKHB2 ZFP36L1 CBFA2T2 DERL1 HSPB1 NEDD9 GCC2 ZFHX3 SLC52A2 COX7C
EIF2AK4 KDM4C WASHC4 APP MINK1 CTSD ULK1 PTK2 FOXO3 HERC2 RNFT2 RPLP0 MVP TASP1 CCDC12 UGDH TUBD1 ABHD2 TMEM87A BACE1 FGD4 CPA6 VDAC2 ATP6V0D1 SLC25A24
CLTB ATG5 CSTPP1 CALML5 WASHC2C CLIP1 COPB1 SPRED2 PSMB1 ASAP3 MYPN DYNC2I1 IRX2 ZMYND8 GLCCI1 KTN1 STOM VAV2 IVD LAMA4 ARL6IP1 MAML3 KRT8 PLCB1 PXDN

Down-regulated or lower (497):
AARS1, ABCA12, ABCC5, ABHD17C, ABHD18, ABHD3, ACAD9, ACBD6, ACTG1, ACTN4, ADCY1, ADGRV1, ADIPOR2, AGO3, AIG1, AK1, AKR1A1, ANK3, ANKRD11, ANKS1B, ANO6, ANP32B, APLP2, APPBP2, AREG,
ARID1A, ARID2, ARPC2, ARSG, ASAP2, ATAD2, ATE1, ATIC, ATL2, ATP9A, ATRNL1, ATXN1, BAZ1B, BAZ2B, BCAS1, BCL2, BIRC6, BLTP1, BLTP2, BMP7, BPTF, BRCA1, BRD2, BRI3BP, BRIP1,
BTBD7, CAB39, CACNG4, CADPS2, CALR, CAPZB, CARMIL1, CAV1, CBFA2T3, CBL, CCDC170, CCDC47, CCND1, CCNI, CCSER1, CCT5, CDV3, CENPP, CERS6, CFAP44, CHD4, CHD8, CHLSN, CKAP5, CLASP1,
CLSTN2, CLTC, CLU, CMSS1, CNKSR3, COG5, COP1, COPE, COX6C, CPT1A, CSE1L, CTNNA3, CTNND2, CTPS2, CYB561, CYBA, DAAM1, DCAF10, DCDC2, DCLK1, DDB2, DDX5, DENND1B, DEPTOR, DGKE,
DHDDS, DHX40, DHX9, DIDO1, DLC1, DLGAP3, DNAJC1, DNAJC22, DNMBP, DNMT3A, DPYD, DSCAM, DSTN, DSTYK, DYNC1H1, EEF1B2, EEF2, EEIG2, EIF3A, EIF4B, ELOVL2, ELP2, EMCN, ENO1, EP300,
EPCAM, EPHA4, EPN2, ERBB3, EVL, EZH2, FANCA, FANCI, FBP1, FBXL17, FBXO11, FCHSD2, FGF12, FMN1, FRAS1, FREM2, FRMD5, FRYL, FUS, FUT8, GALNT10, GAPDH, GATA3, GATAD2B, GDI2,
GFPT1, GFRA1, GLG1, GMPS, GNAI2, GNAQ, GOLM2, GRN, GSK3B, GSTZ1, GTF2I, H3-3B, H4C3, HACD3, HDGFL3, HDLBP, HEATR6, HELLS, HERC1, HIP1, HIVEP3, HMCN1, HNRNPA1, HNRNPA2B1, HNRNPC,
HNRNPLL, HS3ST3A1, HS6ST3, IFI6, IGF1R, IGFBP5, ILF3, INPP4B, IQANK1, IQGAP1, ITGA2, ITGB1, ITGB5, ITPK1, JARID2, JMJD1C, JUP, KAT6A, KIF4A, KPNB1, KYNU, LDLR, LGALS3BP, LMBR1, LMNA,
LOC112694756, LRBA, LRIF1, LRMDA, LRP1B, LSM14A, LTBP1, MACC1, MACF1, MALRD1, MAN2A1, MAP3K2, MAP3K20, MAP4K3, MARVELD2, MB21D2, MBNL1, MBOAT7, MBTD1, MCM4, MECOM, MED13, MEF2A, MGMT, MGP,
MIS18BP1, MMS22L, MON2, MPP7, MSH2, MTHFD1, MYB, MYH9, MYO16, MYO1D, MYO6, NAALADL2, NAP1L1, NBEAL1, NCAM2, NCAPG2, NCKAP5, NCOR1, NDUFS1, NECAB1, NECTIN2, NEDD8, NEO1, NFAT5, NFATC2,
NFX1, NHP2, NIN, NIPAL2, NMD3, NOP58, NPAS3, NR2F2, NRCAM, NRG3, NRIP1, NSD2, NTN1, NUCKS1, NUDC, NUDCD3, NUFIP2, NXNL2, OGA, OXR1, P4HB, PACS2, PALLD, PAN3, PARD3B,
PARD6B, PARP4, PATJ, PAWR, PBX1, PBX3, PCDH7, PCED1B, PCLO, PCNX4, PDE8A, PDXK, PFKFB3, PHC3, PHF3, PHIP, PITPNC1, PJA2, PKD1, PKP4, PLXDC2, PMEPA1, POLK, POLR2A, POTEF,
PPIG, PPM1D, PPM1G, PPP1CA, PPP2R5C, PRDX5, PRIM2, PRKCA, PRKCH, PRKCSH, PRKDC, PRRC2B, PTEN, PTGES3, PTMA, PTPRA, PUM2, PUS7, PXMP2, RAB22A, RAB31, RAD51B, RALGPS2, RASAL2, RASSF8,
RBL1, RBL2, RBPJ, RCOR1, RERE, REV3L, RGS6, RHOBTB3, RILPL1, RMND1, RNF115, RNF216, RNF43, RPL10A, RPL12, RPL13A, RPL18, RPL23A, RPL27A, RPL28, RPL32, RPL35, RPL35A, RPL8, RPLP1,
RPLP2, RPN2, RPRD2, RPS12, RPS18, RPS2, RPS25, RPS29, RPS5, RPS6KA5, RPS8, RPTOR, SACK1B, SATB2, SCAPER, SCUBE2, SDK1, SEC11A, SEPTIN6, SEPTIN7, SETDB1, SFPQ, SGCG, SH3RF1, SHANK2,
SHISA9, SIDT1, SIL1, SIPA1L3, SKA2, SLC1A5, SLC24A3, SLC39A6, SLC4A10, SLC9A7, SLF2, SMARCA5, SMARCC1, SMC3, SMG1, SMYD3, SNX14, SOS1, SP3, SPATS2, SPIDR, SPNS1, SPTBN1, SPTLC2, SPTSSB,
SQLE, SRGAP1, SRRM2, SRSF4, SSBP2, ST8SIA4, STAG2, STARD10, STAT1, STMN1, STRN3, SULF2, SVIL, SYCP2, SYNE2, SYT1, SYTL2, TACC1, TANK, TAOK3, TAPBP, TCF7L1, TENM3, TET2, TET3,
TFF1, TGFB2, TGOLN2, THBS1, THRB, THSD4, TLN2, TMBIM6, TMED10, TMEM150C, TMEM205, TMEM64, TMOD3, TMPO, TMPRSS4, TMSB10, TNRC6C, TOM1L1, TOP6BL, TOR1AIP2, TPI1, TPM3, TPM4, TPT1, TRA2A,
TRAP1, TRIM25, TRIM28, TRIM56, TRPS1, TSC22D1, TSEN2, TTC3, TTC6, TTL, TUBA1B, TUBB, TXN2, UBA2, UBE2D3, UBE2E2, UBE4B, UBP1, URB1, URI1, USP8, VAPB, VAV3, VCL, VGLL4,
VOPP1, VPS13A, VPS72, VSIG10, WIPF2, WWOX, XIAP, XPO1, XYLT1, YLPM1, YWHAB, ZBTB35, ZBTB4, ZFP36L2, ZFYVE16, ZNF106, ZNF518A, ZNF566, ZNF638, ZNF721, ZRANB3, ZZZ3
